# Eplerenone_COLO 205

Organism: Homo sapiens
Source: Harmonizome dataset Tahoe Therapeutics Tahoe 100M Perturbation Atlas
Set type: drug perturbation
Association: gene-drug perturbation associations by differential expression of gene following drug perturbation
Measurement: gene expression by RNA-seq

Eplerenone perturbation in COLO 205 cell line (Tahoe Therapeutics)

Increased expression (100):
- DNAJC15 (DnaJ heat shock protein family (Hsp40) member C15)
- VCL (vinculin)
- SPTBN1 (spectrin beta, non-erythrocytic 1)
- STS (steroid sulfatase)
- CYP3A5 (cytochrome P450 family 3 subfamily A member 5)
- SMAD3 (SMAD family member 3)
- DSCAM (DS cell adhesion molecule)
- ANXA2 (annexin A2)
- LMO7 (LIM domain 7)
- LPP (LIM domain containing preferred translocation partner in lipoma)
- SHB (SH2 domain containing adaptor protein B)
- TNFRSF21 (TNF receptor superfamily member 21)
- MSI2 (musashi RNA binding protein 2)
- EFNB2 (ephrin B2)
- MGAT5 (alpha-1,6-mannosylglycoprotein 6-beta-N-acetylglucosaminyltransferase)
- VMP1 (vacuole membrane protein 1)
- MACC1 (MET transcriptional regulator MACC1)
- PRKCA (protein kinase C alpha)
- RNF213 (ring finger protein 213)
- PLSCR2 (phospholipid scramblase 2)
- AKAP13 (A-kinase anchoring protein 13)
- INTS6 (integrator complex subunit 6)
- SORBS1 (sorbin and SH3 domain containing 1)
- STK24 (serine/threonine kinase 24)
- ERRFI1 (ERBB receptor feedback inhibitor 1)
- CTNNB1 (catenin beta 1)
- MYH9 (myosin heavy chain 9)
- EZR (ezrin)
- ANKRD10 (ankyrin repeat domain 10)
- HCN1 (hyperpolarization activated cyclic nucleotide gated potassium channel 1)
- LRCH1 (leucine rich repeats and calponin homology domain containing 1)
- MAN1A1 (mannosidase alpha class 1A member 1)
- ELOF1 (elongation factor 1)
- B4GALT5 (beta-1,4-galactosyltransferase 5)
- SLC12A2 (solute carrier family 12 member 2)
- RSAD2 (radical S-adenosyl methionine domain containing 2)
- SLC2A1 (solute carrier family 2 member 1)
- CTNNA1 (catenin alpha 1)
- TNFRSF10B (TNF receptor superfamily member 10b)
- FAT1 (FAT atypical cadherin 1)
- TJP1 (tight junction protein 1)
- MYO1E (myosin IE)
- DUSP10 (dual specificity phosphatase 10)
- CHST11 (carbohydrate sulfotransferase 11)
- TUFT1 (tuftelin 1)
- ZSWIM6 (zinc finger SWIM-type containing 6)
- AFF1 (ALF transcription elongation factor 1)
- TM4SF19 (transmembrane 4 L six family member 19)
- ETV6 (ETS variant transcription factor 6)
- PHC3 (polyhomeotic homolog 3)
- BCLAF1 (BCL2 associated transcription factor 1)
- MED13L (mediator complex subunit 13L)
- HIVEP2 (HIVEP zinc finger 2)
- IMMP2L (inner mitochondrial membrane peptidase subunit 2)
- ARHGAP26 (Rho GTPase activating protein 26)
- VPS37B (VPS37B subunit of ESCRT-I)
- NRIP1 (nuclear receptor interacting protein 1)
- YWHAZ (tyrosine 3-monooxygenase/tryptophan 5-monooxygenase activation protein zeta)
- FZR1 (fizzy and cell division cycle 20 related 1)
- SFPQ (splicing factor proline and glutamine rich)
- DPP4 (dipeptidyl peptidase 4)
- HUWE1 (HECT, UBA and WWE domain containing E3 ubiquitin protein ligase 1)
- DIAPH1 (diaphanous related formin 1)
- RAPH1 (Ras association (RalGDS/AF-6) and pleckstrin homology domains 1)
- CCNL1 (cyclin L1)
- MEIS2 (Meis homeobox 2)
- MYO5B (myosin VB)
- HELZ (helicase with zinc finger)
- ZDHHC20 (zDHHC palmitoyltransferase 20)
- TRIP12 (thyroid hormone receptor interactor 12)
- BCL2L1 (BCL2 like 1)
- IFNGR1 (interferon gamma receptor 1)
- WWOX (WW domain containing oxidoreductase)
- FNIP1 (folliculin interacting protein 1)
- ERN1 (endoplasmic reticulum to nucleus signaling 1)
- OAS3 (2'-5'-oligoadenylate synthetase 3)
- PTBP3 (polypyrimidine tract binding protein 3)
- RALGAPA2 (Ral GTPase activating protein catalytic subunit alpha 2)
- ASPH (aspartate beta-hydroxylase)
- ARB2A (ARB2 cotranscriptional regulator A)
- RUNX1 (RUNX family transcription factor 1)
- PRAG1 (PEAK1 related, kinase-activating pseudokinase 1)
- TSC22D1 (TSC22 domain family member 1)
- PDZD8 (PDZ domain containing 8)
- ST14 (ST14 transmembrane serine protease matriptase)
- EREG (epiregulin)
- SEPTIN9 (septin 9)
- RBM26 (RNA binding motif protein 26)
- ITGA2 (integrin subunit alpha 2)
- CATSPERB (catsper channel auxiliary subunit beta)
- TBL1XR1 (TBL1X/Y related 1)
- ARL5B (ARF like GTPase 5B)
- DOCK1 (dedicator of cytokinesis 1)
- FOS (Fos proto-oncogene, AP-1 transcription factor subunit)
- UTY (ubiquitously transcribed tetratricopeptide repeat containing, Y-linked)
- HSD17B12 (hydroxysteroid 17-beta dehydrogenase 12)
- GPRC5A (G protein-coupled receptor class C group 5 member A)
- EPC2 (enhancer of polycomb 2)
- DSCAML1 (DS cell adhesion molecule like 1)
- USP53 (ubiquitin specific peptidase 53)

Decreased expression (100):
- TPT1 (tumor protein, translationally-controlled 1)
- PTMA (prothymosin alpha)
- B2M (beta-2-microglobulin)
- HLA-B (major histocompatibility complex, class I, B)
- GAPDH (glyceraldehyde-3-phosphate dehydrogenase)
- HSP90B1 (heat shock protein 90 beta family member 1)
- RPS6 (ribosomal protein S6)
- FTL (ferritin light chain)
- ZMYND8 (zinc finger MYND-type containing 8)
- EIF1 (eukaryotic translation initiation factor 1)
- RPL35A (ribosomal protein L35a)
- TMSB10 (thymosin beta 10)
- LCN2 (lipocalin 2)
- IFI6 (interferon alpha inducible protein 6)
- HSPA5 (heat shock protein family A (Hsp70) member 5)
- IFI27 (interferon alpha inducible protein 27)
- RPL23 (ribosomal protein L23)
- LYZ (lysozyme)
- LOC102724023 (glutamine amidotransferase class 1 domain containing 3B)
- MBNL2 (muscleblind like splicing regulator 2)
- ZKSCAN1 (zinc finger with KRAB and SCAN domains 1)
- RPS3 (ribosomal protein S3)
- RPL37A (ribosomal protein L37a)
- RPS29 (ribosomal protein S29)
- RPLP1 (ribosomal protein lateral stalk subunit P1)
- RPL19 (ribosomal protein L19)
- PARP14 (poly(ADP-ribose) polymerase family member 14)
- RPL26 (ribosomal protein L26)
- MT2A (metallothionein 2A)
- RPL34 (ribosomal protein L34)
- RPL31 (ribosomal protein L31)
- RPS8 (ribosomal protein S8)
- SCD (stearoyl-CoA desaturase)
- EPSTI1 (epithelial stromal interaction 1)
- RPS13 (ribosomal protein S13)
- RPS19 (ribosomal protein S19)
- HLA-C (major histocompatibility complex, class I, C)
- NDRG1 (N-myc downstream regulated 1)
- RPL9 (ribosomal protein L9)
- RPL12 (ribosomal protein L12)
- ENO1 (enolase 1)
- RPL11 (ribosomal protein L11)
- NT5C3A (5'-nucleotidase, cytosolic IIIA)
- RPS27 (ribosomal protein S27)
- HLA-E (major histocompatibility complex, class I, E)
- RPS12 (ribosomal protein S12)
- GCC2 (GRIP and coiled-coil domain containing 2)
- WSB1 (WD repeat and SOCS box containing 1)
- CSTB (cystatin B)
- SLC38A1 (solute carrier family 38 member 1)
- HLA-A (major histocompatibility complex, class I, A)
- MPHOSPH8 (M-phase phosphoprotein 8)
- TMC5 (transmembrane channel like 5)
- VIM (vimentin)
- RPS23 (ribosomal protein S23)
- XAF1 (XIAP associated factor 1)
- IGFBP3 (insulin like growth factor binding protein 3)
- RPLP2 (ribosomal protein lateral stalk subunit P2)
- UBC (ubiquitin C)
- PRRC2C (proline rich coiled-coil 2C)
- PKM (pyruvate kinase M1/2)
- RPS24 (ribosomal protein S24)
- RPL38 (ribosomal protein L38)
- RPS27A (ribosomal protein S27a)
- PERP (p53 apoptosis effector related to PMP22)
- RPS11 (ribosomal protein S11)
- GNAS (GNAS complex locus)
- ACTG1 (actin gamma 1)
- GOLGB1 (golgin B1)
- PDIA3 (protein disulfide isomerase family A member 3)
- VDAC1 (voltage dependent anion channel 1)
- S100P (S100 calcium binding protein P)
- RPL37 (ribosomal protein L37)
- PLA2G2A (phospholipase A2 group IIA)
- RPS16 (ribosomal protein S16)
- PATJ (PATJ crumbs cell polarity complex component)
- IFITM3 (interferon induced transmembrane protein 3)
- RPS14 (ribosomal protein S14)
- RPL36A (ribosomal protein L36a)
- MUC20 (mucin 20, cell surface associated)
- PGK1 (phosphoglycerate kinase 1)
- TPI1 (triosephosphate isomerase 1)
- RRBP1 (ribosome binding protein 1)
- KRT19 (keratin 19)
- ANKHD1 (ankyrin repeat and KH domain containing 1)
- CST3 (cystatin C)
- RPS17 (ribosomal protein S17)
- LOC112694756 (uncharaterized LOC112694756)
- RPS25 (ribosomal protein S25)
- GFPT1 (glutamine--fructose-6-phosphate transaminase 1)
- S100A6 (S100 calcium binding protein A6)
- ATP1B1 (ATPase Na+/K+ transporting subunit beta 1)
- BACE2 (beta-secretase 2)
- S100A9 (S100 calcium binding protein A9)
- S100A10 (S100 calcium binding protein A10)
- EPCAM (epithelial cell adhesion molecule)
- RAB6A (RAB6A, member RAS oncogene family)
- RPL8 (ribosomal protein L8)
- DSTN (destrin, actin depolymerizing factor)
- RPL28 (ribosomal protein L28)
